Organism: Rattus norvegicus
Source: Enrichr library DrugMatrix
Set type: genes differentially expressed in rat or human cells and tissues after a compound
Resource: https://ntp.niehs.nih.gov/drugmatrix/

Up-regulated or higher (330):
Aadat, Abtb2, Acaa1b, Acat1, Acta2, Adora3, Adra1b, Agxt2, Ak2, Akr1a1, Amacr, Anapc11, Anapc2, Ankrd37, Apobec1, Apoe, Apoo, Arf5, Arid2, Arpc1a, Aspa, Atf3, Atp5f1a, Atp5f1c, Atp5mc1,
Atp5mf, Atp5pb, Atp6v0b, Atp6v1c1, Atp6v1f, Atp6v1h, Bach1, Bdh2, Bhlhe40, Bola1, Bola3, Bsg, Btf3, Btg2, C10h1orf35, C18h18orf32, Cbr4, Cbs, Ccdc22, Ccn2, Ccs, Cct2, Cd63, Cdhr5, Cebpd,
Cela1, Chd1l, Chpt1, Chst10, Churc1, Cisd3, Clta, Cltrn, Cmbl, Cmc1, Commd6, Comt, Cope, Cops9, Cotl1, Cox14, Cox7b, Cpeb4, Cpq, Cryab, Crym, Cstb, Ctsd, Ctsh, Cxcl10,
Cyb5a, Cycs, Dcxr, Defb1, Degs1, Depp1, Dio1, Dnaaf9, Dnajc3, Dpagt1, Dph3, Dpp7, Dusp2, Dusp5, Echs1, Edf1, Eef1b2, Egf, Eif2s1, Eif3h, Emc3, Erp29, Etfb, Ewsr1, Faap24,
Fahd2a, Fam20c, Fbp1, Fh, Fmc1, Fos, Fth1, Fuca1, Fuom, Fxyd2, G0s2, G6pc1, Gadd45a, Gdf15, Gem, Glod5, Glrx3, Gnmt, Gorasp1, Gpat4, Gpx3, Grhpr, Grpel1, Gtf2ird1, Hadh,
Hao2, Hccs, Hddc3, Herpud1, Hmga2, Hmgb1, Hoga1, Hsd17b10, Hspa8, Hspbap1, Hspe1, Iah1, Id2, Idh3g, Ier2, Ifrd1, Igbp1, Inhbe, Isoc2b, Ivd, Jun, Junb, Kcna2, Khk, Kifc1,
Klk1b3, Kmo, Kmt2b, Lactb2, Lage3, Ldhb, Lias, Lmo4, Lrig3, Lrpprc, Luc7l2, Lypla1, Lyz2, Mag, Mal2, Maob, Map2k5, Mcrip2, Mgat3, Micos10, Mien1, Mif, Mmp14, Mpc1, Mrpl16,
Mrpl41, Mrps23, Mrps25, Mrps35, Mrps5, Msrb1, Nat8f3, Naxe, Ncbp1, Ndfip1, Ndrg1, Ndufa10l1, Ndufa5, Ndufb7, Ndufb8, Ndufs2, Ndufs6, Ndufv2, Nipsnap1, Nit1, Nit2, Nlgn2, Nme2, Nptxr, Nr2f6,
Nsa2, Nt5e, Nubp1, Odc1, Oplah, Os9, Ostf1, P4hb, Pabir1, Pacc1, Pah, Park7, Pcbp4, Pdcd2, Pdia3, Pdk2, Pdzk1ip1, Pebp1, Pecr, Per1, Perp, Pfdn5, Pisd, Plaat3, Pnrc1,
Pc, Popdc2, Ppm1f, Ppp1ca, Prdx1, Prodh2, Prxl2b, Psma2, Psma4, Psmb3, Psmb4, Psmb7, Psph, PTHR1, Pts, Pxmp2, Ran, Rhoc, Rida, Rin2, Rnaset2, Rpia, Rpl13a, Rpl23, Rpl29,
Rpl32, Rpl35a, Rpl6, Rps10, Rps17, Rps20, Rps3a, Rps5, Rps6, Rpsa, Samm50, Sar1b, Sat2, Scnm1, Scoc, Scrn2, Sdc2, Sdhb, Selenop, Selenow, Sert1, Sertad1, Sik1, Slc12a7, Slc22a2,
Slc25a10, Slc25a25, Slc66a2, Smad5, Snx2, Snx5, Snx6, Sod1, Sod2, Stmp1, Sub1, Sult1c2a, Tacr1, Tbca, Tceal9, Tff3, Thnsl2, Timm10, Timm10b, Tmbim6, Tmem11, Tmem126a, Tmem150a, Tmem205, Tmem208,
Tmem252, Tmem50b, Tnfsf12, Tomm20, Tomm34, Tpt1, Trappc6a, Trir, Trpm7, Tsc22d1, Tsc22d3, Tsku, Tst, Txnip, Uap1l1, Uba2, Ugdh, Umod, Unc5a, Uqcc2, Uqcrh, Use1, Usp2, Vps29, Washc3,
Ybx1, Zfp354a, Zfp36, Zfp36l1, Zfp36l2

Down-regulated or lower (270):
Abhd14b, Acaa2, Acadm, Acadvl, Acsl3, Acsm2, Acss2, Acyp1, Adam15, Adh1c, Adss2, Aifm1, Akr1b1, Akr7a3, Alas2, Alcam, Aldh6a1, Ankrd13c, Ankrd46, Anp32e, Anxa1, Anxa5, Ap2m1, Ap3m1, Apbb2,
Arf4, Arl1, Arl2bp, Aspg, Atp1b1, Atp2b1, Atp5mc2, Atp5mc3, Atp6ap2, Atp6v0e2, Atrnl1, Bcap31, Bckdhb, Bcr, Bkgd, Bles03, Bpnt1, Bri3, Btbd1, C13h1orf115, C13h1orf116, C17h6orf62-ps1, C1qbp, Calb1, Calm3,
Cand1, Ccng1, Ccni, Cd74, Cdipt, Ces1e, Cfl1, Cggbp1, Chmp5, Clic5, Cltc, Cndp1, Cnppd1, Coa5, Col4a1, Col4a5, Col6a3, Copa, Cops4, Cp, Csde1, Ctdsp1, Ctnnal1, Cul3, Cx3cl1,
Cxcl12, Cxxc5, Dab2ip, Dcn, Ddc, Ddx6, Diaph1, Dnpep, Dpp4, Dusp7, Echdc2, Ei24, Eif4g2, Eif5, Enpep, Epcam, Eps8, Ermp1, Etnk1, Fbln5, Fbxw5, Fcgrt, Fhl1, Fhl2, Flna,
Furin, Gal, Galnt11, Gc, Gclc, Glul, Gsta2, Gstp1, Gstt3, H1f0, Haus7, HIAT1, Hmgn1, Hspa5, Igfbp3, Igfbp5, Irf2bpl, Itm2c, Itpa, Ivns1abp, Jagn1, Kdelr1, Pnp, Kmt5a, Lamp1,
Laptm4b, Ldha, Ldhal1, Lgals3bp, Lmbrd1, LOC100125365, LOC100910973, LOC103690178, LOC302085, LOC690109, Lrp2, Lrpap1, Lsm14a, Ltbp4, Lypla2, Man2c1, Marcks, Mdh2, Me1, Med20, Med24, Mfn2, Mgp, Minpp1, Mkln1,
Mpst, Mrfap1, Mrpl28, Mrps12, Msl2, Ndufb5, Nedd4, Nfib, Nid2, Nnt, Nrep, Numa1, Osbpl9, Osgin1, Pcca, Pccb, Pck1, Pcolce, Pgap6, Pgk1, Phb2, Pip4k2c, Pitpnb, Plau, Plbd2,
Plcg1, Plod2, Plpbp, Plpp3, Pnpla2, Ppa1, Ppfibp1, Ppp1r1a, Ppp2cb, Prdx2, Prkar2a, Prph, Ptpro, Puf60, Pxmp4, Pyroxd2, Qki, Rack1, Rarres2, Rbm22, Rbpms2, RGD1561181, RGD1564906, Rheb, Rnpep,
Rpl12, Rps19, Rps8, RT1-Da, Rtl8a, Sdcbp, Sdhd, Sec11a, Selenof, Septin4, Sf3b2, Shisa5, Slc22a1, Slc38a2, Slc3a1, Slc6a18, Slc6a8, Slco1a1, Slco1a8, Smagp, Smpd1, Snw1, Son, Sostdc1, Sparc,
Spon1, Spp1, Spp2, Sptbn1, St3gal6, Stard7, Stat3, Stmn1, Stt3b, Sumo3, Sypl1, Tagln2, Tcp1, Thada, Timm21, Timm8a1, Tm9sf1, Tmed10, Tmed7, Tmed9, Tmem14c, Tmem50a, Tmlhe, Tmt1a, Tnc,
Tns1, Tpm2, Tprg1l, Trappc1, Tsen34, Tspan3, Tubb4b, Txn1, Ube2j2, Ubl3, UGT1A6, Upb1, Utp3, Vdac3, Vegfa, Wls, Wsb2, Xpo7, Ybx3, Zfand6

Gene set: Clindamycin-161 mg/kg in Saline-Rat-Kidney-3d
